Organism: Homo sapiens
Source: Enrichr library LINCS L1000 Chem Pert Consensus Sigs
Set type: genes differentially expressed after treatment with a drug or compound
Resource: https://maayanlab.cloud/sigcom-lincs/#/Download

Up-regulated or higher (250):
RPRD2, COL5A1, S100A2, SASH3, NR2F1, IRF9, RND3, NHERF1, SPRR3, GSTM3, ARHGAP29, GLIPR1, ISOC1, NBPF10, CLU, ECHDC3, TXNDC9, AKR1C1, RAB8A, PPP1R3C, SPSB1, CADM1, HSPB6, NAT1, CORO1A,
OCA2, SYNGR3, IVL, TENM3, AMPD2, CKB, EBP, MAP7, FGF18, MEIS2, PGAM1, WDR91, ELN, APEX1, BNC2, STAB1, ANXA9, L1CAM, KRT17, DLK1, VLDLR, ABCB6, PFKFB3, TNFRSF11B, TFAP2C,
ESR1, LTB, ADGRA3, SUPT16H, ADIPOQ, PAX8, CDC42EP4, IFIT1, HOPX, RHOB, SLPI, SRD5A1, FERMT2, HBB, MRPL19, SUPV3L1, SP3, SC5D, KDM5D, AQP1, SELE, SCUBE2, CFP, DENND5A, LRRN3,
EIF1AY, STXBP6, RAB20, ARHGEF40, SCO2, NUP50, AKR1C2, IGF1, WASHC4, PSMG1, MCAM, RFTN1, RARRES2, NTRK2, ID4, TOMM34, BPHL, RAI2, AUTS2, MATN2, CPSF7, AMOTL2, GNG11, TSPAN12, OLFM1,
MLLT3, KYNU, COMP, MECOM, WNT5A, CNOT4, RPP40, ETNPPL, CLIC3, FBLN1, HNMT, DFFA, TNPO3, PELI1, MAGEA1, MRPL18, OSBPL11, DLD, COL3A1, ERP29, WFDC1, CEMIP2, ANXA2, TPSB2, KLK8,
SUV39H1, EXPH5, STC2, NGDN, JRKL, HMGN3, COL7A1, TUFT1, GPM6B, MCL1, CISH, OSGEP, CLN3, ROBO1, KIT, THBS1, GAS2L1, MX1, CPS1, TTR, ENPP1, TPSAB1, TPD52L1, RPS6KA5, NAV2,
RPS4Y1, NEDD9, BAD, DHRS2, FASN, PRPF4, LGALS8, CFD, CERK, MAPKBP1, EPHB2, PEG10, GAS1, SLC7A11, FSTL3, PCYOX1, CYP4B1, PODXL, COL16A1, ITGAE, EGLN3, LYPD1, CELSR1, GHR, NR2F2,
ZSCAN31, CX3CR1, PDGFRL, ZNF185, FASTKD5, NRIP3, SMAD6, WT1, TMEM14A, ANK2, TNS3, CIDEC, RPS6KA2, MKNK1, IL7R, CSRP2, COBLL1, DAAM1, COL14A1, CALML3, FBXO2, DMD, DDX3Y, COG2, TKTL1,
ENO1, SORL1, MAMLD1, RRP8, ICAM1, USP18, TRPS1, RNASET2, IDH1, ATF2, CBS, COMMD9, F3, DNAJB1, SH3TC1, HPSE, SCNN1A, CGA, SHB, PLOD3, PARP2, DDR2, TMT1A, CBR3, CAV2,
BST2, CCN1, DHRS1, CEBPA, WWTR1, TYMP, EPHX1, MEIS1, ERH, VTCN1, PLIN1, WDR70, MBIP, TENT4A, RASIP1, ARL4C, SLC24A3, SSX1, SCGB1D2, PIK3CD, NFIB, ZIC1, SPARCL1, PROS1, PTHLH

Down-regulated or lower (245):
CCND2, FGF13, C1S, IGSF6, TM4SF20, TNC, DUSP5, AXL, MYBPC1, POU2AF1, ALDH1A1, HEPH, FOXG1, THOC2, EDN3, NRN1, SLC4A4, FABP1, MRPS16, TNIP1, PLAC8, FIS1, BEX1, CDK6, VIM,
COX17, ZFP36L2, TNIK, ANXA11, ZNF83, SAT1, FHL1, WDTC1, MUC5B, MYO1B, RCAN2, CEACAM1, PLA2G4C, CD38, STEAP1, CSGALNACT1, SMURF2, TBC1D4, ANXA4, AGTR1, A2M, SLC7A1, FEZ1, PTX3, P4HTM,
MUC13, KCNJ2, P4HA1, PTGIS, PLAT, LGR5, GALC, ECHDC2, IRS2, CANT1, PIP5K1B, S100A14, CXCL6, CP, ADO, AP1S2, GSPT2, MAGEH1, SERPINB6, MIPEP, CAMK2N1, QPCT, SPRY2, HSD17B2, PIP4K2A,
CXCL12, RRAGD, GSAP, ETHE1, VCL, GPC4, PYCARD, SLC6A14, MMP9, HLA-DQA1, S100A8, CXADR, TNFRSF17, TFF1, DDX3X, TPM2, NUP58, HACD1, TFRC, ITGA4, HELLS, SACS, PCNA, BEX4, MPHOSPH8,
CCR2, EMP1, KAZN, SERPINB9, CDC25B, HSPA2, DNAJC9, S100P, FYB1, SLC27A2, VOPP1, CLGN, GTPBP8, HBEGF, ANKRD10, AQP3, HPGD, HOXC6, EGR2, LCK, WASHC5, ZMYM2, PUDP, POLR2I, HMGA1,
RUFY3, TNFAIP6, CHEK2, F5, RASA1, IFRD2, PLN, ABHD2, TBX2, NES, HOMER1, CTSS, GALNT12, KDM6A, RBP1, ALDH1A3, PUF60, ACTA2, CYP24A1, SMC1A, FBXW7, GTF3A, BMI1, CXCL5, THBS2,
GALNT7, NPTX2, SERPINA3, CCDC92, FAR2, ALCAM, CLIC4, ATP8A1, ANGPT1, CDC42, ANPEP, ST14, JMJD6, PTGS2, NFKBIB, HSPH1, SCAF4, CXCL8, RARRES1, HSD11B1, ETNK1, GPNMB, KRT8, RGS4, PRKCQ,
TMEM38B, AGR2, CXCL1, CA2, TSPAN8, LGALS4, INHBA, CELF2, POLR1D, TRAF5, CHI3L2, ARGLU1, RNF6, NFASC, GDF15, AMPD3, LXN, CLIC5, STK39, TCTN1, TCIM, COCH, FAM171A1, FABP5, TM6SF1,
F2RL1, C5, MMP7, GUCY1A1, NT5E, POSTN, FA2H, AKAP12, CCNB1, XPNPEP1, TMEM164, IPO5, CLDN7, S100A7, SPINT2, AMD1, NTS, GNAS, CCK, PDE4DIP, GCNT3, EREG, CHGB, TMSB15A, USP9X,
PADI2, SCRN1, MICU2, MAOA, SPON2, PARP4, AREG, FSTL1, CHI3L1, ALG13, ELOVL2, GOLGA8A, PROM1, PPP3CB, MRPL57, CASK, PTPRN2, USO1, FGFR1, ENPP4

Gene set: Flurandrenolide
